SPAST
Homo sapiens, Harmonizome dataset CM4AI KOLF21J CRISPRi Gene Perturbation Atlas

spastin. This gene encodes a member of the AAA (ATPases associated with a variety of cellular activities) protein family. Members of this protein family share an ATPase domain and have roles in diverse cellular processes including membrane trafficking, intracellular motility, organelle biogenesis, protein folding, and proteolysis. The encoded ATPase may be involved in the assembly or function of nuclear protein complexes. Two transcript variants encoding distinct isoforms have been identified for this gene. Other alternative splice variants have been described but their full length sequences have not been determined. Mutations associated with this gene cause the most frequent form of autosomal dominant spastic paraplegia 4. [provided by RefSeq, Jul 2008] (NCBI Entrez Gene Database, 6683)

Set type: gene perturbation
Association: gene-gene perturbation associations by differential expression of gene A following perturbation of gene B
Measurement: gene expression by RNA-seq

Increased expression (235):
CLIC2, MLN, AMPD1, NEUROD4, RASL11A, ZC3H12D, SPDYE2B, ACVRL1, XCL2, LCP2, SLC15A5, RERGL, PAX6, ACTL8, GPR61, NFILZ, SOX7, PHGR1, KLHL10, TMEM255A, SLC25A45, OIT3, CDKN2B, GPR21, HMX1,
CYP27B1, MYBPC3, KRT20, SOX14, IGFL2, CELF6, RSPH6A, CABP4, PRELP, GFRA4, ABCA4, PCDHB7, PCDHB1, HSD3B7, MPO, THRSP, HAS1, FAM216B, B3GNT8, TBATA, GNAT3, PNOC, OR2AJ1, KCNE2, OTUD6A,
SIGLEC1, MFAP5, C19orf67, GPR26, TAL2, MYOM3, GIMAP4, UNC45B, TBX1, PNMA6F, DYNLRB2, ARL14EPL, GATA1, OSTN, CATSPERH, PRDM6, FOXD4L5, GDF9, C7, ASB9, SAG, CD300LF, SMIM47, LITAFD, TNS1-AS1,
LOC124906010, DEFB131B, CCDC187, KASH5, FAM237B, ROPN1B, BARX2, MS4A13, SPDYC, FAM153A, TBX22, HBA2, SBK3, FGF21, CARD18, FAM167A, ZNF492, NPPC, SPDYE6, LOC390937, RAB44, PIWIL3, MYOG, OR2L2, ULBP1,
CD79A, CHRD, IRF5, WDR38, PTPRH, SERPINA11, CFI, CLEC4D, CPA5, CD53, NIPAL4, SERINC4, ETNPPL, CLDN34, LCNL1, SUPT20HL1, MAGEA2B, TFAP2E, PHOSPHO1, CIDEA, HSPB9, PRND, EPX, MAB21L2, CAGE1,
TTC22, ORM2, BCL2L15, GPR62, PRH2, NT5DC4, ANKRD53, MXRA5, IL9R, SPEF1, SVOP, CYP24A1, EGR3, FBXO47, HOPX, IL1A, POTEF, GPBAR1, STEAP4, CHRDL2, TRPM2, EBI3, PRAP1, BANF2, FGF3,
DDX53, PADI1, TGM7, DSPP, ZC2HC1B, CYP4B1, GCM1, RHAG, G6PC2, RBP4, TDO2, TRIM34, FSCN3, FBXL7, ACMSD, MCM5, SF3B4, C1orf56, PVRIG, N4BP2, RWDD2B, ZNF418, HSPA4L, TRIM11, TIMP4,
ETNK1, SLAIN1, MINDY3, CREG2, SRRM2, ELF4, CMKLR1, DGCR6L, KIAA1549L, LACTB, PABIR2, MYBPC2, ZWILCH, LAGE3, HEMK2, MAG, SPNS3, SPHKAP, TRMT1L, LAMP2, SNAPC4, ABHD17A, ETV2, OR14A16, CLCN3,
SCT, SLC7A9, PIK3R6, GRAMD2B, RAD51B, KIDINS220, AHCTF1, HNRNPA0, LIPA, OVGP1, LZIC, UTS2, NEDD9, GALNTL6, KATNAL1, MYCBPAP, NUMB, CDPF1, SEMA3E, EXOSC6, EXOC2, ZNF282, GCC2, IRAK2, RORA,
CTSD, ELL3, H4C4, SLC4A3, TNFAIP3, BRCC3, LRP2, LRIG1, RICTOR, C14orf39

Decreased expression (118):
PTH2R, SLC22A1, RASD2, CLEC4G, PRSS51, NAT1, NPIPA6, REEP6, DDX4, ADIRF, IFIT1, SLA2, HAPLN1, GJA4, PDE6A, APOA1, GLRA3, OR2AG1, PARP10, DRICH1, TTLL2, TNFSF9, HIC1, CTRL, PANO1,
WDR87, RASGRF1, FRK, NOX1, PPP1R14C, ELFN2, RBM24, HLA-DOB, GPR150, CCDC170, OR52N2, GCHFR, SIM1, SUSD4, CCDC88B, SPIN2A, LRP2BP, MRM1, RBM47, LIN7B, CATSPER4, RGPD5, BTBD18, HIGD1B, WARS1,
NCMAP, RAB8A, NMT2, SPAST, CKS2, HTRA2, PGLS, ARHGEF39, MAPRE1, USP33, H4C11, RGS7, EYS, RPS29, CLTA, TCTN3, WDR45, TMEM117, BCAT2, FZR1, UNC5B, FKBP11, IL11RA, NTSR1, SLC25A10,
CLCF1, BARD1, BTN2A2, THY1, FGF20, ANGPTL7, ZNF600, HCST, CAMK2A, ZNF609, DLG1, ADGRA2, SEC24C, ZC3H11A, EVL, THOC5, SLC15A2, ZNG1A, RPL21, OXSR1, SEL1L3, SMARCAD1, SSR4, CRK, TOMM20,
CHST8, PDCD6IP, MIB2, NTS, ZNF135, CCDC112, CIAO3, SLC16A7, TBKBP1, TMTC3, SLC5A2, CYB561D1, GUF1, MEAK7, COX20, COX4I1, ZNRF1, ALG1L2
